CPC019 MCF7 24H-BRD-K30849099-10.0
Homo sapiens, Enrichr library LINCS L1000 Chem Pert

Set type: genes differentially expressed after treatment with a drug or compound
Resource: https://clue.io/

Up-regulated or higher (45):
- AASS (aminoadipate-semialdehyde synthase)
- ABCC5 (ATP binding cassette subfamily C member 5)
- ANKRA2 (ankyrin repeat family A member 2)
- AQP7 (aquaporin 7)
- ASAP2 (ArfGAP with SH3 domain, ankyrin repeat and PH domain 2)
- ATP6V0E1 (ATPase H+ transporting V0 subunit e1)
- ATRAID (all-trans retinoic acid induced differentiation factor)
- BAZ2A (bromodomain adjacent to zinc finger domain 2A)
- C1orf116 (chromosome 1 open reading frame 116)
- CCND2 (cyclin D2)
- CDC42EP4 (CDC42 effector protein 4)
- CEP104 (centrosomal protein 104)
- COL2A1 (collagen type II alpha 1 chain)
- COL4A3 (collagen type IV alpha 3 chain)
- CTNNA1 (catenin alpha 1)
- DDX31 (DEAD-box helicase 31)
- DPT (dermatopontin)
- DTL (denticleless E3 ubiquitin protein ligase adapter)
- DTX2 (deltex E3 ubiquitin ligase 2)
- DYRK2 (dual specificity tyrosine phosphorylation regulated kinase 2)
- EI24 (EI24 autophagy associated transmembrane protein)
- ELF5 (E74 like ETS transcription factor 5)
- H2BC4 (H2B clustered histone 4)
- IFNW1 (interferon omega 1)
- IFT20 (intraflagellar transport 20)
- INKA2 (inka box actin regulator 2)
- KCNJ12 (potassium inwardly rectifying channel subfamily J member 12)
- KNG1 (kininogen 1)
- MEIS3P1 (Meis homeobox 3 pseudogene 1)
- NPR2 (natriuretic peptide receptor 2)
- NRG1 (neuregulin 1)
- NRP2 (neuropilin 2)
- NUP42 (nucleoporin 42)
- ODR4 (odr-4 GPCR localization factor homolog)
- OGT (O-linked N-acetylglucosamine (GlcNAc) transferase)
- PIGB (phosphatidylinositol glycan anchor biosynthesis class B)
- PNP (purine nucleoside phosphorylase)
- PRC1 (protein regulator of cytokinesis 1)
- RAD50 (RAD50 double strand break repair protein)
- SH3BP5 (SH3 domain binding protein 5)
- SZRD1 (SUZ RNA binding domain containing 1)
- TAF1A (TATA-box binding protein associated factor, RNA polymerase I subunit A)
- UBQLN2 (ubiquilin 2)
- ZRSR2 (zinc finger CCCH-type, RNA binding motif and serine/arginine rich 2)
- ZSWIM1 (zinc finger SWIM-type containing 1)

Down-regulated or lower (68):
ACOX3, AGXT, AKAP13, ALDH18A1, ALDH3B1, ALDOC, AMZ2, ANKRD2, ARAP2, ASB1, ASB8, ASMT, ATP9A, ATXN2, C11orf71, CALCRL, CALM1, CAPRIN1, CASP10, CCDC15, CCDC33, CCDC40, CD3G, CD7, CDKL5,
CENPM, CES3, CHD3, CNOT3, COL4A6, COL5A1, COPB2, DCP1A, DCPS, DDX19A, DICER1, DNAJA2, DSP, EBP, ELK4, ERG28, FASTKD1, FRZB, FXYD3, GAR1, GPATCH3, GPR161, H2BC5, HADHB, HK2,
IQGAP1, LAGE3, LSR, MNAT1, MTCL1, MYL9, NOSIP, PGRMC1, PKLR, PRCP, RBM15B, SATB1, SYPL1, TM9SF3, WIPF2, ZC2HC1C, ZNF451, ZNF586
